Organism: Homo sapiens
Source: Enrichr library LINCS L1000 Chem Pert
Set type: genes differentially expressed after treatment with a drug or compound
Resource: https://clue.io/

Up-regulated or higher (25):
- TIPARP (TCDD inducible poly(ADP-ribose) polymerase)
- DPT (dermatopontin)
- HADHA (hydroxyacyl-CoA dehydrogenase trifunctional multienzyme complex subunit alpha)
- TLCD3A (TLC domain containing 3A)
- BRD4 (bromodomain containing 4)
- ASH1L (ASH1 like histone lysine methyltransferase)
- C6orf62 (chromosome 6 open reading frame 62)
- GABRA4 (gamma-aminobutyric acid type A receptor subunit alpha4)
- CDC25B (cell division cycle 25B)
- FOXG1 (forkhead box G1)
- ASGR2 (asialoglycoprotein receptor 2)
- BBX (BBX high mobility group box domain containing)
- FAIM (Fas apoptotic inhibitory molecule)
- GHR (growth hormone receptor)
- NKAPD1 (NKAP domain containing 1)
- CGREF1 (cell growth regulator with EF-hand domain 1)
- BRCA2 (BRCA2 DNA repair associated)
- GRN (granulin precursor)
- SLC2A6 (solute carrier family 2 member 6)
- APC2 (APC regulator of Wnt signaling pathway 2)
- SPAG7 (sperm associated antigen 7)
- GADD45B (growth arrest and DNA damage inducible beta)
- DFFB (DNA fragmentation factor subunit beta)
- CCDC92 (coiled-coil domain containing 92)
- APOC4 (apolipoprotein C4)

Down-regulated or lower (8):
NR0B1, SMNDC1, TM4SF1, PCMT1, RB1, KDELR2, NR0B2, SHTN1

Set: CPC012 VCAP 6H-BRD-K08307026-10.0
